Gene list: S-Adenosyl-L-methionine (disulfate tosylate)_MIA PaCa-2
Species: Homo sapiens
Database: Harmonizome dataset Tahoe Therapeutics Tahoe 100M Perturbation Atlas
Description: S-Adenosyl-L-methionine (disulfate tosylate) perturbation in MIA PaCa-2 cell line (Tahoe Therapeutics)
Set type: drug perturbation
Association: gene-drug perturbation associations by differential expression of gene following drug perturbation
Measurement: gene expression by RNA-seq

Increased expression (100):
- BCAR3 (BCAR3 adaptor protein, NSP family member)
- WWTR1 (WW domain containing transcription regulator 1)
- POTEF (POTE ankyrin domain family member F)
- CAPRIN2 (caprin family member 2)
- INTS6 (integrator complex subunit 6)
- NFAT5 (nuclear factor of activated T cells 5)
- MACF1 (microtubule actin crosslinking factor 1)
- HSP90AA1 (heat shock protein 90 alpha family class A member 1)
- CMIP (c-Maf inducing protein)
- UAP1 (UDP-N-acetylglucosamine pyrophosphorylase 1)
- HOMER1 (homer scaffold protein 1)
- ZSWIM6 (zinc finger SWIM-type containing 6)
- SPTAN1 (spectrin alpha, non-erythrocytic 1)
- EEF1A1 (eukaryotic translation elongation factor 1 alpha 1)
- RUNX1 (RUNX family transcription factor 1)
- HSP90AB1 (heat shock protein 90 alpha family class B member 1)
- SFPQ (splicing factor proline and glutamine rich)
- RAPH1 (Ras association (RalGDS/AF-6) and pleckstrin homology domains 1)
- PSD3 (pleckstrin and Sec7 domain containing 3)
- SERPINA3 (serpin family A member 3)
- RCOR1 (REST corepressor 1)
- ZFP36L1 (ZFP36 like 1 zinc finger CCCH-type)
- UBC (ubiquitin C)
- TGM2 (transglutaminase 2)
- NCEH1 (neutral cholesterol ester hydrolase 1)
- PCBP2 (poly(rC) binding protein 2)
- NPAS2 (neuronal PAS domain protein 2)
- MCL1 (MCL1 apoptosis regulator, BCL2 family member)
- NEK10 (NIMA related kinase 10)
- EIF4G1 (eukaryotic translation initiation factor 4 gamma 1)
- ZBTB38 (zinc finger and BTB domain containing 38)
- DSCAM (DS cell adhesion molecule)
- PHLDA1 (pleckstrin homology like domain family A member 1)
- GBE1 (1,4-alpha-glucan branching enzyme 1)
- BICD1 (BICD cargo adaptor 1)
- USP12 (ubiquitin specific peptidase 12)
- KDM4B (lysine demethylase 4B)
- P4HB (prolyl 4-hydroxylase subunit beta)
- ZDHHC14 (zDHHC palmitoyltransferase 14)
- DNAJB6 (DnaJ heat shock protein family (Hsp40) member B6)
- SOX9 (SRY-box transcription factor 9)
- DCAF6 (DDB1 and CUL4 associated factor 6)
- UACA (uveal autoantigen with coiled-coil domains and ankyrin repeats)
- DNER (delta/notch like EGF repeat containing)
- EEF2 (eukaryotic translation elongation factor 2)
- ZMIZ1 (zinc finger MIZ-type containing 1)
- ASAP2 (ArfGAP with SH3 domain, ankyrin repeat and PH domain 2)
- AGAP1 (ArfGAP with GTPase domain, ankyrin repeat and PH domain 1)
- OGDH (oxoglutarate dehydrogenase)
- KDM4C (lysine demethylase 4C)
- POLR2A (RNA polymerase II subunit A)
- UBR4 (ubiquitin protein ligase E3 component n-recognin 4)
- GLS2 (glutaminase 2)
- UBA1 (ubiquitin like modifier activating enzyme 1)
- CSNK1A1 (casein kinase 1 alpha 1)
- WDR27 (WD repeat domain 27)
- HNRNPC (heterogeneous nuclear ribonucleoprotein C)
- HSPA8 (heat shock protein family A (Hsp70) member 8)
- PMEPA1 (prostate transmembrane protein, androgen induced 1)
- ALG13 (ALG13 UDP-N-acetylglucosaminyltransferase subunit)
- MB21D2 (Mab-21 domain containing 2)
- CFLAR (CASP8 and FADD like apoptosis regulator)
- HMGA1 (high mobility group AT-hook 1)
- CORO1C (coronin 1C)
- ISG15 (ISG15 ubiquitin like modifier)
- ZNF638 (zinc finger protein 638)
- ITPR3 (inositol 1,4,5-trisphosphate receptor type 3)
- SDCCAG8 (SHH signaling and ciliogenesis regulator SDCCAG8)
- TSC22D1 (TSC22 domain family member 1)
- RPL23 (ribosomal protein L23)
- CTBP2 (C-terminal binding protein 2)
- NDEL1 (nudE neurodevelopment protein 1 like 1)
- SMAD3 (SMAD family member 3)
- HIVEP2 (HIVEP zinc finger 2)
- ACTN1 (actinin alpha 1)
- MTHFD2L (methylenetetrahydrofolate dehydrogenase (NADP+ dependent) 2 like)
- TNFRSF6B (TNF receptor superfamily member 6b)
- SKI (SKI proto-oncogene)
- AEBP2 (AE binding protein 2)
- NAV2 (neuron navigator 2)
- RPS12 (ribosomal protein S12)
- DOCK1 (dedicator of cytokinesis 1)
- PIK3R3 (phosphoinositide-3-kinase regulatory subunit 3)
- HIVEP1 (HIVEP zinc finger 1)
- SHC1 (SHC adaptor protein 1)
- MYH9 (myosin heavy chain 9)
- CXCL8 (C-X-C motif chemokine ligand 8)
- SLC4A7 (solute carrier family 4 member 7)
- CTIF (cap binding complex dependent translation initiation factor)
- SP100 (SP100 nuclear body protein)
- VEGFC (vascular endothelial growth factor C)
- ABR (ABR activator of RhoGEF and GTPase)
- SLCO4A1 (solute carrier organic anion transporter family member 4A1)
- YWHAG (tyrosine 3-monooxygenase/tryptophan 5-monooxygenase activation protein gamma)
- ACTN4 (actinin alpha 4)
- HDAC4 (histone deacetylase 4)
- PABPN1 (poly(A) binding protein nuclear 1)
- ZNF644 (zinc finger protein 644)
- PIAS2 (protein inhibitor of activated STAT 2)
- TBCD (tubulin folding cofactor D)

Decreased expression (100):
- GAPDH (glyceraldehyde-3-phosphate dehydrogenase)
- PTMA (prothymosin alpha)
- HSP90B1 (heat shock protein 90 beta family member 1)
- MT2A (metallothionein 2A)
- SEMA3A (semaphorin 3A)
- TMSB4X (thymosin beta 4 X-linked)
- TP63 (tumor protein p63)
- ERO1A (endoplasmic reticulum oxidoreductase 1 alpha)
- SRGAP1 (SLIT-ROBO Rho GTPase activating protein 1)
- DLG1 (discs large MAGUK scaffold protein 1)
- PGK1 (phosphoglycerate kinase 1)
- PARP14 (poly(ADP-ribose) polymerase family member 14)
- ZMYND8 (zinc finger MYND-type containing 8)
- MINDY2 (MINDY lysine 48 deubiquitinase 2)
- KDM3A (lysine demethylase 3A)
- KPNB1 (karyopherin subunit beta 1)
- SERPINE1 (serpin family E member 1)
- TPT1 (tumor protein, translationally-controlled 1)
- RIGI (RNA sensor RIG-I)
- CANX (calnexin)
- SDC4 (syndecan 4)
- H1-0 (H1.0 linker histone)
- SLC25A36 (solute carrier family 25 member 36)
- STAT1 (signal transducer and activator of transcription 1)
- WSB1 (WD repeat and SOCS box containing 1)
- EHBP1 (EH domain binding protein 1)
- RAI1 (retinoic acid induced 1)
- RLF (RLF zinc finger)
- FTL (ferritin light chain)
- WARS1 (tryptophanyl-tRNA synthetase 1)
- EIF1 (eukaryotic translation initiation factor 1)
- KHDRBS1 (KH RNA binding domain containing, signal transduction associated 1)
- GCLM (glutamate-cysteine ligase modifier subunit)
- SPAG9 (sperm associated antigen 9)
- NUCKS1 (nuclear casein kinase and cyclin dependent kinase substrate 1)
- ERRFI1 (ERBB receptor feedback inhibitor 1)
- NPEPPS (aminopeptidase puromycin sensitive)
- EREG (epiregulin)
- DOCK11 (dedicator of cytokinesis 11)
- RASSF8 (Ras association domain family member 8)
- TFDP2 (transcription factor Dp-2)
- ANXA1 (annexin A1)
- APP (amyloid beta precursor protein)
- MATR3 (matrin 3)
- MT1E (metallothionein 1E)
- SMYD3 (SET and MYND domain containing 3)
- ZNF292 (zinc finger protein 292)
- NEMF (nuclear export mediator factor)
- GARS1 (glycyl-tRNA synthetase 1)
- PHLDB2 (pleckstrin homology like domain family B member 2)
- IFIH1 (interferon induced with helicase C domain 1)
- ESYT2 (extended synaptotagmin 2)
- HLA-B (major histocompatibility complex, class I, B)
- PRKRIP1 (PRKR interacting protein 1)
- OGA (O-GlcNAcase)
- TUBB (tubulin beta class I)
- SLC38A1 (solute carrier family 38 member 1)
- CALR (calreticulin)
- PTPRF (protein tyrosine phosphatase receptor type F)
- ZFR (zinc finger RNA binding protein)
- MARK3 (microtubule affinity regulating kinase 3)
- WDR45B (WD repeat domain 45B)
- VDAC1 (voltage dependent anion channel 1)
- TANC2 (tetratricopeptide repeat, ankyrin repeat and coiled-coil containing 2)
- TM4SF1 (transmembrane 4 L six family member 1)
- CD44 (CD44 molecule (IN blood group))
- TNFRSF10D (TNF receptor superfamily member 10d)
- LDHA (lactate dehydrogenase A)
- PIK3C2A (phosphatidylinositol-4-phosphate 3-kinase catalytic subunit type 2 alpha)
- EZR (ezrin)
- PTTG1IP (PTTG1 interacting protein)
- HSPA5 (heat shock protein family A (Hsp70) member 5)
- RPL35A (ribosomal protein L35a)
- MIS18BP1 (MIS18 binding protein 1)
- TRIM56 (tripartite motif containing 56)
- BRWD1 (bromodomain and WD repeat domain containing 1)
- GOLGA4 (golgin A4)
- RAD50 (RAD50 double strand break repair protein)
- RBM25 (RNA binding motif protein 25)
- PNPT1 (polyribonucleotide nucleotidyltransferase 1)
- RSL1D1 (ribosomal L1 domain containing 1)
- ACTG1 (actin gamma 1)
- ANKIB1 (ankyrin repeat and IBR domain containing 1)
- MARCHF6 (membrane associated ring-CH-type finger 6)
- LMAN1 (lectin, mannose binding 1)
- THOC2 (THO complex subunit 2)
- PTP4A2 (protein tyrosine phosphatase 4A2)
- ZNF217 (zinc finger protein 217)
- RPS24 (ribosomal protein S24)
- SBF2 (SET binding factor 2)
- RAD21 (RAD21 cohesin complex component)
- RB1CC1 (RB1 inducible coiled-coil 1)
- ASAP1 (ArfGAP with SH3 domain, ankyrin repeat and PH domain 1)
- MKI67 (marker of proliferation Ki-67)
- GNGT1 (G protein subunit gamma transducin 1)
- MAP1LC3B (microtubule associated protein 1 light chain 3 beta)
- SOD2 (superoxide dismutase 2)
- BDP1 (BDP1 general transcription factor IIIB subunit)
- CAPZA1 (capping actin protein of muscle Z-line subunit alpha 1)
- MAP3K2 (mitogen-activated protein kinase kinase kinase 2)
